Gene list: C4BPA
Species: Homo sapiens
Database: Harmonizome dataset LINCS L1000 CMAP CRISPR Knockout Consensus Signatures
Description: complement component 4 binding protein, alpha. This gene encodes a member of a superfamily of proteins composed predominantly of tandemly arrayed short consensus repeats of approximately 60 amino acids. Along with a single, unique beta-chain, seven identical alpha-chains encoded by this gene assemble into the predominant isoform of C4b-binding protein, a multimeric protein that controls activation of the complement cascade through the classical pathway. The genes encoding both alpha and beta chains are located adjacent to each other on human chromosome 1 in the regulator of complement activation gene cluster. Two pseudogenes of this gene are also found in the cluster. [provided by RefSeq, Jul 2008] (NCBI Entrez Gene Database, 722)
Link: https://ncbi.nlm.nih.gov/gene/722
Set type: gene perturbation
Association: gene-gene associations by differential expression of gene A following perturbation of gene B
Measurement: gene expression by L1000 assay

Increased expression (250):
CXCL12, PAN2, PLK1, RPS4Y1, GREM1, CDC20, GAS1, HS2ST1, CXCL14, MAP7, BTK, NETO2, TMT1A, ANXA6, DCXR, HADHA, KDM5D, PRKACB, TFF1, GSTM3, CDKN1B, PDGFRA, LSM5, HOXC6, RPA3,
UGT2B28, POLE2, DNAJA3, MUC2, TMSB15A, TMEM158, COL10A1, EIF1AY, SAMSN1, DACT1, TOB1, HMGB2, ARID4A, IMPA2, XYLT1, DCN, GATM, CDCA4, CCNF, GOLGA8A, ADD3, UGT2B15, CD36, DHFR, TSPAN4,
CBX3, THY1, PTP4A2, BIRC5, VCAN, LMNB1, PID1, DLGAP5, DNASE1L3, GGH, TNC, UGT2B17, MAT2A, PLXNC1, AKR7A2, PIMREG, CYFIP2, CNR1, CPVL, IDH2, COL11A1, FADS1, OLFM1, NMU, PPA2,
SLC37A4, CLC, CD300A, COMMD8, TXNDC9, VCAM1, ZBTB18, FST, LXN, PCP4, CCL21, PDZK1, LBR, RSBN1, PRC1, DNAJC12, ARL6IP1, TFF3, RIPOR2, PXMP2, LSM6, ACADM, TNNT1, CDC7, DNMT3B,
PRKD3, PROM1, NUCKS1, RAPSN, KCNE4, CIRBP, STK10, NUSAP1, HMMR, HBB, PRIM1, SLC27A5, SPINK2, PTTG1, ANP32E, MAP3K5, INSIG1, GAMT, THYN1, PDZRN3, OIP5, ITGAE, PRR7, NUP210, NID2,
GINS1, TFPI, ZBTB20, TACC3, HEPH, JCHAIN, FASN, RMI1, TAGLN, DEK, PAFAH1B3, LRCH4, ADH1C, RTN3, LONP2, NTS, CRIP2, C7, GCH1, PDLIM3, LIG1, COL4A3, ERLIN2, ENPP1, NPY1R,
DCPH1, KIFC1, MGAT2, FBXO5, ACAA2, BARD1, RLIG1, DUT, PLN, KIF18B, PRR11, EEF1A2, PRKAR2B, KIF20A, GTSE1, BEX1, FGL2, ABHD10, CCP110, HDAC6, FANCI, RASGRP2, HPF1, TMX1, BRCA1,
GGCT, IL16, SPCS3, ABCD3, CDCA8, RUVBL1, PLAT, PPP3CA, TSPAN13, TST, MT1HL1, OSBPL8, TYRP1, CDKN3, HMGN4, PSMD6, SFPQ, PDLIM2, AP2S1, ZNF721, BANP, PTPRN2, CR2, ADRA2A, HSPA13,
HSD17B2, IRAK3, ZNF329, DDX3Y, SLC35E2B, TARDBP, TROAP, ATF1, SELL, CDKN2C, RAD23B, LGR4, HMGB3, RHOBTB3, F12, CPNE3, ETFA, CHI3L1, ITGB3BP, TMEM38B, MXRA8, CA2, ARHGEF40, TOX3, MTHFD1,
VDAC3, NPTX1, KCNN2, GCA, ALG5, YKT6, DTYMK, FKBP1B, UBE2S, DPEP1, TNFRSF25, MATN2, ZFPM2, LMNB2, ATP2A3, ZNF587, RAP1GAP2, WTAP, SF3A3, PARPBP, MAD2L1, TSPAN5, TMPO, AURKA, TRMT5

Decreased expression (250):
XIC, TNFSF10, TACSTD2, IFI27, GPRC5A, AKR1C2, ANXA1, RGCC, RELB, SCGB1A1, YBX3, KRT17, CCL20, DEPP1, TGM2, KRT13, HSPA1A, AKR1C3, LAMB3, KRT6A, CYP4B1, FXYD3, H2BC5, H2BC12, H2AC6,
S100A11, MSMB, MMP7, KRT14, MYOF, KLK11, SLPI, MET, AQP3, CDKN1A, PPP1R15A, ATF3, HSPB1, LGALS3BP, LAMP3, AKR1C1, AKR1B10, ABCG1, H1-2, ALOX5AP, SRC, CD9, A2M, FOLR1, KRT81,
COG7, CAV2, KRT5, COL4A5, TRIP6, JUNB, STAT3, IL32, GCLC, TAGLN2, POLDIP2, TGFA, LOXL1, MVP, SAT1, FN1, PEA15, INPP4B, TRIM16, KRT7, FIS1, ANXA3, GSN, IFI44L, TSPAN1,
MALL, S100P, UPK1B, S100A2, EIF2S3, MYBPC1, WFDC2, DNAJB2, CX3CL1, LAMC2, MMP10, ASAP1, SPRR3, SLC7A11, HSPH1, ELL2, COPA, BHLHE41, CAV1, TNFRSF12A, PRNP, BIK, KLK10, TRIM29, RBMS1,
JAG1, TJP2, DEFB1, NIBAN1, IGFBP2, CYP1A1, HMOX1, HSPB8, ASNS, USP18, SFTPB, CAPG, IFIT3, ZNF395, CYP1B1, PRSS21, TNFAIP2, TM4SF1, LITAF, PHLDA3, RRAD, LTBR, IL1RN, MECOM, BPGM,
SPTBN1, BCAT1, PMEPA1, GABARAPL1, BCL3, CPM, UFC1, CTTN, EMP1, RHOB, COG5, CFB, ZBED2, PTHLH, LBH, DRC9, SERPINB2, MX1, CES1, ZNF394, SPRED2, FOSL2, TGFBR2, CCN2, PTK2,
ABLIM1, MAFF, ARHGDIB, SAMD9, MAN2A1, VLDLR, CRYBG1, MLF2, GNAS, FMOD, STXBP6, KRT18, ITGA3, IGF2R, ATF7IP, REEP5, IFI16, STC2, DHRS3, TIPARP, EPAS1, FAIM, IGF2BP3, BMP2, RFTN1,
LTBP2, APOL1, POLR2J, NEDD9, EZR, CPD, BTG2, CSTB, ZKSCAN1, CSTA, GSTP1, TNFAIP3, TARS1, PGC, ITCH, GABRP, DNAJA1, SQSTM1, IRF6, PERP, GSDME, COL21A1, DRAM1, PALLD, IL1A,
KHNYN, TMPRSS2, PGGHG, RNF167, RCBTB2, FBN2, RRAS, RIN2, PRAME, OPTN, GPR87, FOXF2, RND1, DKK1, SCEL, TGFBI, LTF, FNDC3B, GPNMB, ISG15, HECA, PLEKHA1, H2BC9, PALMD, ABCG2,
KCTD12, ITGA6, ATP6V1E1, LARP6, CLIP1, CARD10, UBE2H, DDA1, NKX2-1, SSX1, NFATC3, MCC, WIF1, RNF10, P4HA2, RND3, KLF6, PHF11, SLC2A1, TGFB2, GPX1, CRYAB, HLA-B, CEBPB, TP63
